# CRCGN014_HEPG2_3H:I24

Organism: Homo sapiens
Source: Harmonizome dataset Carcinogenome Chemical Perturbation Carcinogenicity Signatures
Set type: small molecule perturbation
Association: gene-small molecule perturbation associations by differential expression of gene following small molecule perturbation
Measurement: gene expression by L1000 assay

mitoxantrone 2.5 um perturbation at 3 h in HEPG2 (Carcinogenome)

Increased expression (90):
- STAP2 (signal transducing adaptor family member 2)
- CYCS (cytochrome c, somatic)
- USP6NL (USP6 N-terminal like)
- BTK (Bruton tyrosine kinase)
- CIAO3 (cytosolic iron-sulfur assembly component 3)
- PNKP (polynucleotide kinase 3'-phosphatase)
- PRCP (prolylcarboxypeptidase)
- LAGE3 (L antigen family member 3)
- MEST (mesoderm specific transcript)
- ETS1 (ETS proto-oncogene 1, transcription factor)
- HERC6 (HECT and RLD domain containing E3 ubiquitin protein ligase family member 6)
- SCRN1 (secernin 1)
- RSU1 (Ras suppressor protein 1)
- HEBP1 (heme binding protein 1)
- RRS1 (regulator of ribosome synthesis 1)
- COG4 (component of oligomeric golgi complex 4)
- P4HA2 (prolyl 4-hydroxylase subunit alpha 2)
- CSK (C-terminal Src kinase)
- MTFR1 (mitochondrial fission regulator 1)
- OXCT1 (3-oxoacid CoA-transferase 1)
- H2BC12 (H2B clustered histone 12)
- GNAI1 (G protein subunit alpha i1)
- HOXA10 (homeobox A10)
- PLSCR1 (phospholipid scramblase 1)
- SCGB1D1 (secretoglobin family 1D member 1)
- PPP2R1A (protein phosphatase 2 scaffold subunit Aalpha)
- TSEN34 (tRNA splicing endonuclease subunit 34)
- CRTAP (cartilage associated protein)
- PLS1 (plastin 1)
- PREPL (prolyl endopeptidase like)
- SDHA (succinate dehydrogenase complex flavoprotein subunit A)
- SKIC8 (SKI8 subunit of superkiller complex)
- LPGAT1 (lysophosphatidylglycerol acyltransferase 1)
- DYNC2LI1 (dynein cytoplasmic 2 light intermediate chain 1)
- NUCB2 (nucleobindin 2)
- TMEM109 (transmembrane protein 109)
- SEMA6C (semaphorin 6C)
- CSTPP1 (centriolar satellite-associated tubulin polyglutamylase complex regulator 1)
- PFKM (phosphofructokinase, muscle)
- CKMT1A (creatine kinase, mitochondrial 1A)
- CEMIP2 (cell migration inducing hyaluronidase 2)
- COPS4 (COP9 signalosome subunit 4)
- IL1B (interleukin 1 beta)
- LRPAP1 (LDL receptor related protein associated protein 1)
- LAP3 (leucine aminopeptidase 3)
- MAPK3 (mitogen-activated protein kinase 3)
- DYNLT3 (dynein light chain Tctex-type 3)
- NDUFS1 (NADH:ubiquinone oxidoreductase core subunit S1)
- ITFG1 (integrin alpha FG-GAP repeat containing 1)
- HIBCH (3-hydroxyisobutyryl-CoA hydrolase)
- EMC2 (ER membrane protein complex subunit 2)
- SLC27A3 (solute carrier family 27 member 3)
- H2BC9 (H2B clustered histone 9)
- AP2S1 (adaptor related protein complex 2 subunit sigma 1)
- IMMT (inner membrane mitochondrial protein)
- PGM1 (phosphoglucomutase 1)
- PTTG1 (PTTG1 regulator of sister chromatid separation, securin)
- OXR1 (oxidation resistance 1)
- SPINT1 (serine peptidase inhibitor, Kunitz type 1)
- PPP4C (protein phosphatase 4 catalytic subunit)
- DDX41 (DEAD-box helicase 41)
- ALDH7A1 (aldehyde dehydrogenase 7 family member A1)
- CTSV (cathepsin V)
- RUFY1 (RUN and FYVE domain containing 1)
- S100A14 (S100 calcium binding protein A14)
- NUP133 (nucleoporin 133)
- ACTR1B (actin related protein 1B)
- EML3 (EMAP like 3)
- WDTC1 (WD and tetratricopeptide repeats 1)
- SLC35A1 (solute carrier family 35 member A1)
- ELAC2 (elaC ribonuclease Z 2)
- TESK1 (testis associated actin remodelling kinase 1)
- CNPPD1 (cyclin Pas1/PHO80 domain containing 1)
- ETAA1 (ETAA1 activator of ATR kinase)
- ERI3 (ERI1 exoribonuclease family member 3)
- DNASE1L1 (deoxyribonuclease 1 like 1)
- CNGA1 (cyclic nucleotide gated channel subunit alpha 1)
- HAT1 (histone acetyltransferase 1)
- CHMP6 (charged multivesicular body protein 6)
- FGD1 (FYVE, RhoGEF and PH domain containing 1)
- OVGP1 (oviductal glycoprotein 1)
- EIF2B3 (eukaryotic translation initiation factor 2B subunit gamma)
- PRKAG1 (protein kinase AMP-activated non-catalytic subunit gamma 1)
- SLC35A3 (solute carrier family 35 member A3)
- KRCC1 (lysine rich coiled-coil 1)
- PRC1 (protein regulator of cytokinesis 1)
- IGSF3 (immunoglobulin superfamily member 3)
- DIPK1A (divergent protein kinase domain 1A)
- IFT81 (intraflagellar transport 81)
- FAM171A1 (family with sequence similarity 171 member A1)

Decreased expression (125):
- FASTKD5 (FASTK mitochondrial RNA regulator 5)
- MYC (MYC proto-oncogene, bHLH transcription factor)
- YTHDF1 (YTH N6-methyladenosine RNA binding protein F1)
- DNAJB1 (DnaJ heat shock protein family (Hsp40) member B1)
- UFM1 (ubiquitin fold modifier 1)
- RPP38 (ribonuclease P/MRP subunit p38)
- TRIB1 (tribbles pseudokinase 1)
- NFKBIA (NFKB inhibitor alpha)
- SUV39H1 (SUV39H1 histone lysine methyltransferase)
- DDIT4 (DNA damage inducible transcript 4)
- CEBPA (CCAAT enhancer binding protein alpha)
- RFC2 (replication factor C subunit 2)
- UBE3C (ubiquitin protein ligase E3C)
- KLHL21 (kelch like family member 21)
- IER3 (immediate early response 3)
- KEAP1 (kelch like ECH associated protein 1)
- ZMIZ1 (zinc finger MIZ-type containing 1)
- ZBTB35 (zinc finger and BTB domain containing 35)
- ADO (2-aminoethanethiol dioxygenase)
- PCNA (proliferating cell nuclear antigen)
- FOSL1 (FOS like 1, AP-1 transcription factor subunit)
- WASHC4 (WASH complex subunit 4)
- SMAD3 (SMAD family member 3)
- ZDHHC6 (zDHHC palmitoyltransferase 6)
- TRIB3 (tribbles pseudokinase 3)
- GRWD1 (glutamate rich WD repeat containing 1)
- NOP56 (NOP56 ribonucleoprotein)
- PPRC1 (PPARG related coactivator 1)
- BIRC2 (baculoviral IAP repeat containing 2)
- HMOX1 (heme oxygenase 1)
- LSM5 (LSM5 homolog, U6 small nuclear RNA and mRNA degradation associated)
- NRBF2 (nuclear receptor binding factor 2)
- TARBP1 (tRNA guanosine 2 -O-methyltransferase TARBP1)
- CDKN1B (cyclin dependent kinase inhibitor 1B)
- JMJD6 (jumonji domain containing 6, arginine demethylase and lysine hydroxylase)
- CGRRF1 (cell growth regulator with ring finger domain 1)
- FRS2 (fibroblast growth factor receptor substrate 2)
- MAD2L1BP (MAD2L1 binding protein)
- GOLT1B (golgi transport 1B)
- ID2 (inhibitor of DNA binding 2)
- ZBTB24 (zinc finger and BTB domain containing 24)
- TXLNA (taxilin alpha)
- RPL36 (ribosomal protein L36)
- RBM15 (RNA binding motif protein 15)
- THAP11 (THAP domain containing 11)
- NCK1 (NCK adaptor protein 1)
- SNX11 (sorting nexin 11)
- RANBP6 (RAN binding protein 6)
- ZNF668 (zinc finger protein 668)
- MAT2A (methionine adenosyltransferase 2A)
- PLAGL2 (PLAG1 like zinc finger 2)
- HSD17B11 (hydroxysteroid 17-beta dehydrogenase 11)
- HEATR1 (HEAT repeat containing 1)
- KLHL9 (kelch like family member 9)
- DCK (deoxycytidine kinase)
- PUF60 (poly(U) binding splicing factor 60)
- AZGP1 (alpha-2-glycoprotein 1, zinc-binding)
- CASC3 (CASC3 exon junction complex subunit)
- CYP7A1 (cytochrome P450 family 7 subfamily A member 1)
- IP6K2 (inositol hexakisphosphate kinase 2)
- LY6G5C (lymphocyte antigen 6 family member G5C)
- SLC25A46 (solute carrier family 25 member 46)
- TMEM39A (transmembrane protein 39A)
- ARFIP2 (ARF interacting protein 2)
- CCNF (cyclin F)
- ZNF140 (zinc finger protein 140)
- ZNF593 (zinc finger protein 593)
- IL4R (interleukin 4 receptor)
- GCC1 (GRIP and coiled-coil domain containing 1)
- SS18L1 (SS18L1 subunit of BAF chromatin remodeling complex)
- POLR1D (RNA polymerase I and III subunit D)
- SNRPF (small nuclear ribonucleoprotein polypeptide F)
- NOCT (nocturnin)
- SRRD (SRR1 domain containing)
- IER2 (immediate early response 2)
- ALAS1 (5'-aminolevulinate synthase 1)
- FOXN2 (forkhead box N2)
- ZZZ3 (zinc finger ZZ-type containing 3)
- ZNF107 (zinc finger protein 107)
- AADAC (arylacetamide deacetylase)
- ABL1 (ABL proto-oncogene 1, non-receptor tyrosine kinase)
- ANKRD40 (ankyrin repeat domain 40)
- TIMM9 (translocase of inner mitochondrial membrane 9)
- TACO1 (translational activator of cytochrome c oxidase I)
- MSH6 (mutS homolog 6)
- MAFG (MAF bZIP transcription factor G)
- GNAS (GNAS complex locus)
- CDC42EP1 (CDC42 effector protein 1)
- HLA-A (major histocompatibility complex, class I, A)
- KBTBD2 (kelch repeat and BTB domain containing 2)
- KRT7 (keratin 7)
- MED9 (mediator complex subunit 9)
- SESN1 (sestrin 1)
- MGA (MAX dimerization protein MGA)
- TBPL1 (TATA-box binding protein like 1)
- INTS6 (integrator complex subunit 6)
- CDK7 (cyclin dependent kinase 7)
- WDR43 (WD repeat domain 43)
- ZNF232 (zinc finger protein 232)
- PLP1 (proteolipid protein 1)
- HMGCR (3-hydroxy-3-methylglutaryl-CoA reductase)
- SIAH1 (siah E3 ubiquitin protein ligase 1)
- AKAP11 (A-kinase anchoring protein 11)
- PPP1R8 (protein phosphatase 1 regulatory subunit 8)
- SNRPB2 (small nuclear ribonucleoprotein polypeptide B2)
- ACAA1 (acetyl-CoA acyltransferase 1)
- CDC6 (cell division cycle 6)
- ADAMTS5 (ADAM metallopeptidase with thrombospondin type 1 motif 5)
- CEBPB (CCAAT enhancer binding protein beta)
- TAF1A (TATA-box binding protein associated factor, RNA polymerase I subunit A)
- ST6GALNAC2 (ST6 N-acetylgalactosaminide alpha-2,6-sialyltransferase 2)
- DDRGK1 (DDRGK domain containing 1)
- CDC25A (cell division cycle 25A)
- POM121C (POM121 transmembrane nucleoporin C)
- TBC1D10C (TBC1 domain family member 10C)
- ATP8B4 (ATPase phospholipid transporting 8B4 (putative))
- CEBPG (CCAAT enhancer binding protein gamma)
- ZNF574 (zinc finger protein 574)
- ZNF267 (zinc finger protein 267)
- CCDC59 (coiled-coil domain containing 59)
- RND1 (Rho family GTPase 1)
- PROSER1 (proline and serine rich 1)
- ZNF281 (zinc finger protein 281)
- STX11 (syntaxin 11)
- CALU (calumenin)
